Organism: Homo sapiens
Source: Harmonizome dataset LINCS L1000 CMAP Signatures of Differentially Expressed Genes for Small Molecules
Set type: small molecule perturbation
Association: gene-small molecule associations by differential expression of gene following small molecule perturbation
Measurement: gene expression by L1000 assay

Increased expression (89):
- HERPUD1 (homocysteine inducible ER protein with ubiquitin like domain 1)
- GOLGB1 (golgin B1)
- EIF2AK3 (eukaryotic translation initiation factor 2 alpha kinase 3)
- DLK1 (delta like non-canonical Notch ligand 1)
- CTBS (chitobiase)
- KDM3A (lysine demethylase 3A)
- NDRG1 (N-myc downstream regulated 1)
- EIF1AY (eukaryotic translation initiation factor 1A Y-linked)
- HLA-DQA1 (major histocompatibility complex, class II, DQ alpha 1)
- SAT1 (spermidine/spermine N1-acetyltransferase 1)
- JMJD6 (jumonji domain containing 6, arginine demethylase and lysine hydroxylase)
- MGAM (maltase-glucoamylase)
- AKAP9 (A-kinase anchoring protein 9)
- PHLDA1 (pleckstrin homology like domain family A member 1)
- DNAJB1 (DnaJ heat shock protein family (Hsp40) member B1)
- MSLN (mesothelin)
- TSPAN13 (tetraspanin 13)
- EFEMP1 (EGF-like fibulin extracellular matrix protein 1)
- DDIT3 (DNA damage inducible transcript 3)
- RNF13 (ring finger protein 13)
- HSPB1 (heat shock protein family B (small) member 1)
- STXBP2 (syntaxin binding protein 2)
- BAG3 (BAG cochaperone 3)
- SYT1 (synaptotagmin 1)
- TFAP2C (transcription factor AP-2 gamma)
- MANF (mesencephalic astrocyte derived neurotrophic factor)
- HSPA5 (heat shock protein family A (Hsp70) member 5)
- SERP1 (stress associated endoplasmic reticulum protein 1)
- RPS4Y1 (ribosomal protein S4 Y-linked 1)
- HSPH1 (heat shock protein family H (Hsp110) member 1)
- HSP90B1 (heat shock protein 90 beta family member 1)
- IGFBP5 (insulin like growth factor binding protein 5)
- DDIT4 (DNA damage inducible transcript 4)
- HSPA13 (heat shock protein family A (Hsp70) member 13)
- HSP90AA1 (heat shock protein 90 alpha family class A member 1)
- MT1X (metallothionein 1X)
- HSPD1 (heat shock protein family D (Hsp60) member 1)
- MARCHF6 (membrane associated ring-CH-type finger 6)
- CDKN1B (cyclin dependent kinase inhibitor 1B)
- PCGF2 (polycomb group ring finger 2)
- SLC27A2 (solute carrier family 27 member 2)
- ACSL3 (acyl-CoA synthetase long chain family member 3)
- SPAG16 (sperm associated antigen 16)
- NFATC3 (nuclear factor of activated T cells 3)
- EDEM1 (ER degradation enhancing alpha-mannosidase like protein 1)
- ITM2C (integral membrane protein 2C)
- WASHC4 (WASH complex subunit 4)
- PRUNE2 (prune homolog 2 with BCH domain)
- SLC5A3 (solute carrier family 5 member 3)
- LYN (LYN proto-oncogene, Src family tyrosine kinase)
- MBNL2 (muscleblind like splicing regulator 2)
- GLRX (glutaredoxin)
- IGF2BP3 (insulin like growth factor 2 mRNA binding protein 3)
- RHOBTB3 (Rho related BTB domain containing 3)
- FBXO11 (F-box protein 11)
- CTH (cystathionine gamma-lyase)
- H1-2 (H1.2 linker histone, cluster member)
- MMUT (methylmalonyl-CoA mutase)
- TMEM176B (transmembrane protein 176B)
- PROM1 (prominin 1)
- HSPA6 (heat shock protein family A (Hsp70) member 6)
- 1060P11.3
- DNAJB9 (DnaJ heat shock protein family (Hsp40) member B9)
- TSPYL5 (TSPY like 5)
- DNAJA1 (DnaJ heat shock protein family (Hsp40) member A1)
- TGFA (transforming growth factor alpha)
- TM9SF3 (transmembrane 9 superfamily member 3)
- CASP7 (caspase 7)
- H2BC8 (H2B clustered histone 8)
- SYNM (synemin)
- HSPA1A (heat shock protein family A (Hsp70) member 1A)
- NPR3 (natriuretic peptide receptor 3)
- PLIN2 (perilipin 2)
- SLC2A10 (solute carrier family 2 member 10)
- PSMD10 (proteasome 26S subunit, non-ATPase 10)
- SUCO (SUN domain containing ossification factor)
- TMEM176A (transmembrane protein 176A)
- GFPT1 (glutamine--fructose-6-phosphate transaminase 1)
- FABP7 (fatty acid binding protein 7)
- TMED9 (transmembrane p24 trafficking protein 9)
- HSPA8 (heat shock protein family A (Hsp70) member 8)
- PLPP3 (phospholipid phosphatase 3)
- KDM5D (lysine demethylase 5D)
- DNAJB2 (DnaJ heat shock protein family (Hsp40) member B2)
- FOSL2 (FOS like 2, AP-1 transcription factor subunit)
- TRA2A (transformer 2 alpha homolog)
- HSPE1 (heat shock protein family E (Hsp10) member 1)
- CCNG2 (cyclin G2)
- S100P (S100 calcium binding protein P)

Decreased expression (73):
- ADAM28 (ADAM metallopeptidase domain 28)
- ADAMTS1 (ADAM metallopeptidase with thrombospondin type 1 motif 1)
- AREG (amphiregulin)
- ARHGDIA (Rho GDP dissociation inhibitor alpha)
- ARPC1B (actin related protein 2/3 complex subunit 1B)
- BMP2 (bone morphogenetic protein 2)
- BTBD3 (BTB domain containing 3)
- BTG2 (BTG anti-proliferation factor 2)
- CA2 (carbonic anhydrase 2)
- CASP2 (caspase 2)
- CBR3 (carbonyl reductase 3)
- CCL19 (C-C motif chemokine ligand 19)
- CCND1 (cyclin D1)
- CD200 (CD200 molecule)
- CD24 (CD24 molecule)
- CEACAM6 (CEA cell adhesion molecule 6)
- CLU (clusterin)
- COMP (cartilage oligomeric matrix protein)
- CXADR (CXADR cell adhesion molecule)
- CXCL11 (C-X-C motif chemokine ligand 11)
- CYP4B1 (cytochrome P450 family 4 subfamily B member 1)
- DCT (dopachrome tautomerase)
- EGR3 (early growth response 3)
- EIF2S3 (eukaryotic translation initiation factor 2 subunit gamma)
- EIF5A (eukaryotic translation initiation factor 5A)
- ETS2 (ETS proto-oncogene 2, transcription factor)
- FAS (Fas cell surface death receptor)
- FGFR2 (fibroblast growth factor receptor 2)
- GAL (galanin and GMAP prepropeptide)
- GRB14 (growth factor receptor bound protein 14)
- GRIA2 (glutamate ionotropic receptor AMPA type subunit 2)
- HBB (hemoglobin subunit beta)
- HES1 (hes family bHLH transcription factor 1)
- HLA-DQB1 (major histocompatibility complex, class II, DQ beta 1)
- ID1 (inhibitor of DNA binding 1)
- ID2 (inhibitor of DNA binding 2)
- IER3 (immediate early response 3)
- IFRD2 (interferon related developmental regulator 2)
- IGFBP6 (insulin like growth factor binding protein 6)
- IGHM (immunoglobulin heavy constant mu)
- ITGBL1 (integrin subunit beta like 1)
- KRT17 (keratin 17)
- LTF (lactotransferrin)
- MMP9 (matrix metallopeptidase 9)
- MPZL2 (myelin protein zero like 2)
- MSH6 (mutS homolog 6)
- NRN1 (neuritin 1)
- NT5E (5'-nucleotidase ecto)
- OXA1L (OXA1L mitochondrial inner membrane insertase)
- PLK1 (polo like kinase 1)
- PLP1 (proteolipid protein 1)
- PRKCD (protein kinase C delta)
- PTGDS (prostaglandin D2 synthase)
- PTGS2 (prostaglandin-endoperoxide synthase 2)
- RELN (reelin)
- RGS4 (regulator of G protein signaling 4)
- RRAS2 (RAS related 2)
- RRS1 (regulator of ribosome synthesis 1)
- SAMHD1 (SAM and HD domain containing deoxynucleoside triphosphate triphosphohydrolase 1)
- SCGB2A2 (secretoglobin family 2A member 2)
- SLPI (secretory leukocyte peptidase inhibitor)
- SPP1 (secreted phosphoprotein 1)
- SSBP1 (single stranded DNA binding protein 1)
- TFPI2 (tissue factor pathway inhibitor 2)
- TMT1A (thiol methyltransferase 1A)
- TOX3 (TOX high mobility group box family member 3)
- TTC39A (tetratricopeptide repeat domain 39A)
- VCAM1 (vascular cell adhesion molecule 1)
- XIST (X inactive specific transcript)
- YWHAH (tyrosine 3-monooxygenase/tryptophan 5-monooxygenase activation protein eta)
- ZEB2 (zinc finger E-box binding homeobox 2)
- ZFP36L2 (ZFP36 like 2 zinc finger CCCH-type)
- ZNF43 (zinc finger protein 43)

Gene set: BRD-A19500257_geldanamycin_SKBR3_3_h_3.33_um
